Organism: Homo sapiens
Source: Harmonizome dataset NIBR DRUG-seq U2OS MoA Box Gene Expression Profiles
Set type: drug perturbation
Association: gene-drug perturbation associations by differential expression of gene following drug perturbation
Measurement: gene expression by RNA-seq

Increased expression (20):
PPDPF RPL31 EIF4EBP1 HSPB1 RPL18 PCK2 SLC3A2 PRAF2 MZT2A GNA12 CLPP COPZ1 NUPR1 PHGDH TRIM56 TRMT112 RPSA ATF4 C12orf57 FTL

Decreased expression (3):
XPNPEP3, MAGED1, CTC1

Gene list: AA-70-VU13_10uM
Dose=10uM (Novartis)
